BB-57-AZ77_0.1uM
Homo sapiens, Harmonizome dataset NIBR DRUG-seq U2OS MoA Box Gene Expression Profiles

Dose=0.1uM (Novartis)

Set type: drug perturbation
Association: gene-drug perturbation associations by differential expression of gene following drug perturbation
Measurement: gene expression by RNA-seq

Increased expression (15):
ZNF90, RPL34, RPS16, RPL23A, RPL30, RPL5, NPC2, TPT1, UQCRC2, VIM, GNAS, NBEAL1, MELK, TAF9, RPS12

Decreased expression (156):
TAGLN2, SLC3A2, GRINA, MISP, MZT2A, CAVIN1, MZT2B, NPPB, LY6E, SIRT6, ATP5F1D, RHOC, SERF2, MYO1E, GADD45GIP1, FTL, CCDC85B, AAK1, SELENOW, TUBB, CD320, CD151, MYL9, TPI1, CDPF1,
ARHGDIA, MRPS18A, AP2M1, TXNRD2, RPS2, AURKAIP1, CSDC2, HMGA1, LMF2, GYS1, GPS1, CALR, SCAND1, PLXND1, EIF3G, PYCR1, YDJC, TK1, PPP6R1, EDF1, AATF, TSPAN4, SRMS, NF2, LRP3,
INO80B, LMNA, ETF1, NELFB, PTGES2, UBXN6, FSTL3, COL6A2, IFRD2, MPST, FLNC, ADRM1, PLEC, CAPNS1, NOC4L, EMP3, MBOAT7, COX6B1, SEC61A1, NSUN5, NRBP1, PHLDA3, RASSF7, RPL8, RPS15,
PRKCA, KCNN4, ZNF672, GPC1, REXO2, EFNA4, NDUFV1, PTPRA, NAPSA, B4GALT2, HSD17B10, MLST8, SNX8, MAP2K3, CARM1, SLC25A11, CSRP1, ERGIC3, NECTIN2, ARAP1, LGALS3BP, NUDC, EIF4EBP1, NR2F6, SNRPB,
PES1, RALY, RCC1L, TECR, LINC02762, ZYX, AP2S1, BOP1, CHAC1, NUDT8, NPRL3, C8orf82, TIMM13, INTS11, FLNA, DBN1, RANGAP1, PCBP4, ARF6, MAP7D1, PPP5C, ASPSCR1, CARMIL2, UBTF, CHLSN,
ANKS3, CLPTM1, RPL29, FBRS, ARFGAP1, CNN2, DHCR7, MIURF, MAPKAP1, KEAP1, GPAA1, CLEC11A, RBM14-RBM4, SELENOM, PUM3, CNPY3, ERI3, DTYMK, EIF5AL1, BCAP31, KISS1, FKBP4, PHPT1, TIMM17B, SNAPC2,
ADCY7, NUCB1, URM1, HMG20B, METRN, ITGA3
